# CPC002 VCAP 24H-papaverine hydrochloride-10.0

Organism: Homo sapiens
Source: Enrichr library LINCS L1000 Chem Pert
Set type: genes differentially expressed after treatment with a drug or compound
Resource: https://clue.io/

Up-regulated or higher (30):
RPAIN IL12A CUL9 SMYD3 PLEKHH3 INPP5D WASHC4 KCNK5 ATP8B2 ACAD8 ARHGAP28 HSP90B1 IGHM ALDH1A3 CTNNA1 WASHC3 CTDP1 IL22RA1 EHMT1 CPSF7 TBC1D1 DTX2 IPO9 IKZF1 ZWILCH
TCF12 NFATC3 ZWINT IER3IP1 CYP2W1

Down-regulated or lower (36):
ABCA5 ADAM19 AKR1C1 AP3S2 APEH ARHGAP35 ASMT ATF5 ATP2B2 ATP6V1F AURKA BLK BLOC1S1 C2orf72 CACTIN CAPN6 CCDC33 CCDC40 CD84 CHCHD7 CLCN7 CPNE6 CPOX DCPS EIF1AX
EIF5A2 FTSJ1 IKBKE MOG NGRN P2RY13 PLEKHJ1 PPP2R5D SCP2 UBE3B ZNF862
